PBXIP1
Homo sapiens, Harmonizome dataset LINCS L1000 CMAP CRISPR Knockout Consensus Signatures

pre-B-cell leukemia homeobox interacting protein 1.  (NCBI Entrez Gene Database, 57326)

Link: https://ncbi.nlm.nih.gov/gene/57326
Set type: gene perturbation
Association: gene-gene associations by differential expression of gene A following perturbation of gene B
Measurement: gene expression by L1000 assay

Increased expression (248):
SNAP25, BEX1, DHRS2, IFI27, SLC26A3, MAGEA3, FGF13, MT1E, DHDDS, PTPRN2, CLCA1, STMN2, SELENOW, FABP1, DLK1, MT1F, LGR5, FCGBP, DNAJC6, GPA33, PCP4, SYNE3, ASCL1, ZG16, IFI6,
ABCB1, ADD3, CEP15, ADI1, PLAAT4, TSPAN8, NRIP3, DMAC2L, STEAP1, PENK, OAT, NRN1, TAC1, CASP10, FAR2, RARRES1, SDHAF3, KRT20, PARM1, FAM171A1, MS4A12, LGALS3BP, S100A4, DNAJC12, MAGEA12,
KCNJ16, MDK, CRYL1, MACIR, DCLK1, IFI44L, CD3D, ARID4A, SELENBP1, IFITM1, CD320, EPCAM, PLP1, ABCA8, PSME1, PRUNE2, OAS1, PSMD10, SLC19A2, MEN1, H2AC25, SERPINB6, ITM2C, MT1M, NPY1R,
PAK1, MLF1, TMEM255A, MT1X, NCAM1, NR3C2, CALCA, APLP2, RELN, SORD, NELL1, DRC9, AKAP7, CHKB, PHYH, TCIM, MGST3, SYT1, TMEM267, TPK1, PELI2, PIN1, OLFM4, PARP12, MS4A6A,
CYBA, NPY, MSRB2, S100B, GPM6B, IFIT1, ARHGAP15, HEPH, MEP1A, NID2, LY75, PLEKHB1, RUNDC3B, RTP4, SIRT3, CCN3, MT1G, ISG15, HMGCS1, PROM1, PLA2G2A, HERC6, NEFH, NUDT6, LRRC19,
WASHC3, DYNC1I1, LTF, HIGD1A, IFI35, CRIP1, MAN1A1, TRAPPC3, ACYP2, EFCAB11, SLC15A2, IL2RG, APOBEC3B, SI, TRIM36, PADI2, NAP1L3, RPS5, AAMDC, SELENOP, COMMD3, GAP43, VSNL1, DDX11, PTTG1,
NME4, S100A6, PRR5L, ISG20, RIMS3, ARHGAP29, ARMCX6, IFT20, TBX3, SLC4A4, TMEM135, PIGZ, PMP2, KLF2, ZNF226, HTATIP2, SLC25A14, SNHG32, IQGAP2, NME5, TDRD7, IFI44, TG, TBP, SULT1B1,
DRC8, TXNIP, ATP8A1, NDN, MICAL2, RHOC, TSPAN7, PRR5, CPVL, COX15, DHCR24, ABCG2, CTH, AMACR, MSX1, NPTX2, SERPINA5, CDKN2C, NTRK2, SV2C, AGT, SATB2, FAM117A, RNF14, LEFTY1,
PGGHG, MAGED2, PITX3, CRIPT, ATP8B4, TARP, TUBB2A, RAP1GAP2, ACSL6, RFK, MAGEA1, NDUFB7, SNAP91, AGTPBP1, KIF1A, RHOB, MT1HL1, TCTA, TENT5C, S100A10, WWOX, NPC2, TCEAL1, CLDN3, LMO3,
VAV3, TARBP1, HPRT1, AHI1, RSAD2, PDE1A, RALY, SLC30A10, MT1H, SPON1, CEACAM7, CROCCP2, IRX5, PDE9A, ACAT1, GPD1L, TKTL1, TMEM176B, TASP1, H2AJ, CPM, POU4F1, AGA

Decreased expression (249):
S100A8, PCNA, GJA1, S100A9, SCGB1D2, ADM, PPP1R3C, RGCC, ACSL1, ARNT2, RFTN1, FABP4, MGLL, PPL, CD40, AUTS2, SIRPA, TMEM45A, IL1RN, PBX1, TNS3, ZNF395, SERPINB5, NXN, KRT23,
NFKBIE, TGFB1, TFRC, SLCO4A1, FZD10, S100A12, CELSR1, CAV1, VWF, ORC1, TGM2, MN1, NFATC3, CTSZ, ZFP36L1, SCGB2A1, P3H2, CLC, PLXNB2, TPM2, PAPSS2, SEMA3C, LMNB1, SPRR3, RRBP1,
ZNF589, ALOX5AP, SLC43A3, DDX21, CSTA, KLK11, INAVA, CYP4B1, KLK10, CDK14, LCP1, CALD1, CYP1B1, KCTD12, KRT13, FLNA, SCGB2A2, TCF4, RASSF2, KANK1, CLEC2B, LIMCH1, CA12, SIK1, TUBA4A,
TFAP2A, FLRT2, GREM1, SLC38A1, HNRNPA0, SLC7A5, ITGA6, GPR87, CAV2, EPHA2, SNAI2, MEIS1, LRIG1, CAMSAP2, MTCL1, TNNC1, CDH11, BID, MYL2, KRT17, ADGRG6, PAX5, IPO13, G0S2, PKD2,
SH3BP4, LRP5, RIN2, RIPK4, EXT1, SDC2, PRG2, MECOM, PODXL, MMP2, ZEB1, CD82, CUX1, ZFP36, UXT, LOXL2, FLT1, ADAT1, ECM1, RARRES2, IER5, CTSH, PLEKHA5, TTN, UPK1B,
DSC2, MMP10, DUSP4, HSPA5, LYPD3, ACP5, TBC1D8, ZNF281, UBXN7, SLC6A8, FUT1, TNNI2, PLA2G4A, KCNN4, COXFA4L2, BICC1, ABCC1, DHRS3, ZNF185, CKM, PTGES, BAX, CD93, PDLIM5, AMIGO2,
S100A2, EREG, AQP3, WWC1, DCHS1, CEL, TYMS, VNN1, PPP1R13L, SPRR1B, JUP, SWAP70, EMP2, GPC1, BRD4, RTN2, RAI14, MITF, SPRR1A, TPM4, KRT6A, PFKFB3, FGFR2, TP63, C14orf132,
TES, IVNS1ABP, AMOTL2, ATP2A2, FSTL1, ENAH, RSL1D1, ZNF532, MYRF, NCOA3, AKR1C2, EEF1A2, TACSTD2, ADAM9, EPS8L2, G6PD, RAPSN, GNA15, CCNF, CNN2, PITX1, SERPINB2, SLC4A2, DEK, LHFPL6,
PLEKHM1, SLC39A8, CTSD, DDR2, TLCD3A, HBB, HOMER2, LAMP3, RHOD, ANXA3, RHCG, PTGIS, HILPDA, CRISP3, PIP, ACTG2, FBP1, CYP26A1, AHNAK2, MYL1, NOP56, NPAS2, TNNT1, CALML3, TNC,
ANO1, TRIM16, TMPRSS4, RC3H2, WNT5A, PTPN13, PPP2R5E, BCAS4, LPP, MAN2A1, RDX, NCF2, KRT14, CTNND1, IL1R1, CARD10, RBM26, CITED2, HPGD, COL5A1, KLF9, DPYSL3, TWIST1, SDC1
